Organism: Mus musculus (genes given as human orthologs)
Source: ChEA3 benchmark signatures
Content: genes that go up after a single transcription factor is knocked out, knocked down or overexpressed (GEO study)

Genes (186):
ACTB, ACTG1, AFP, AHSP, AKR1A1, ALAD, ALAS2, ALB, AMY1A, ANP32B, ARHGDIA, ASPSCR1, BEX1, BEX4, BIRC5, C1QC, CAMP, CCNA2, CD24, CD5L, CDK1, CDKN2D, CFL1, CKS1B, CKS2,
CNBP, CPOX, DAZAP2, DEK, DLK1, DNAJC12, DUSP26, EEF1A1, EEF1B2, EIF3I, EIF5A, EPOR, ERMAP, FAU, FBXO5, G6PC2, GLRX5, GLUD1, GPRC5D, GPX1, GSTP1, GYPA, H1-2, H19, H2AX,
H2AZ1, H3-3B, HCRT, HDAC1, HEMGN, HMBS, HMGB1, HMGB2, HNRNPK, HNRNPM, HSP90AB1, INO80, ITIH2, KEL, KPNA2, KRTAP3-1, LBR, LDHB, LIFR, MACROH2A2, MARCO, MCM7, MEG3, MEIS3, MKI67,
MORF4L2, MRFAP1, MT2A, MYL10, NME1, NNAT, NPM1, NPR1, NR1I4, OAZ1, ODC1, OLFM4, OXR1, PCNA, PEBP1, PKN3, PPP1R15A, PRDX2, PRRG1, PSAP, PSMD3, PTMA, PTTG1, RAD21, RAN,
RBM3, RHAG, RHD, RPL10A, RPL13, RPL13A, RPL14, RPL17, RPL18, RPL18A, RPL19, RPL21, RPL22, RPL22L1, RPL23, RPL26, RPL27, RPL27A, RPL3, RPL34, RPL35, RPL36, RPL36AL, RPL38, RPL39,
RPL4, RPL6, RPL7, RPL7A, RPL8, RPL9, RPLP0, RPLP1, RPLP2, RPS10, RPS11, RPS13, RPS14, RPS15, RPS19, RPS2, RPS20, RPS21, RPS23, RPS24, RPS26, RPS27A, RPS28, RPS29, RPS5,
RPS8, RPS9, RPSA, RRM2, RSAD2, S100A8, S100A9, SAA3P, SELENOW, SERPINA6, SERPINF2, SLC22A14, SLC25A37, SLC4A1, SNHG8, SNRPE, SRSF5, STMN1, SUMO2, TCEAL9, TCP1, TFRC, TGM2, TM4SF4, TMA7,
TMCC2, TMSB4X, TPT1, TUBA1B, TUBA1C, TUBA4A, UBA52, UBAC1, UBE2C, UROD, YBX3

Experiment: HNF4A KO MOUSE GSE3126 CREEDSID GENE 195 UP
